Tranilast_SW 1088
Homo sapiens, Harmonizome dataset Tahoe Therapeutics Tahoe 100M Perturbation Atlas

Tranilast perturbation in SW 1088 cell line (Tahoe Therapeutics)

Set type: drug perturbation
Association: gene-drug perturbation associations by differential expression of gene following drug perturbation
Measurement: gene expression by RNA-seq

Increased expression (100):
COL6A3, SPARC, FNDC3B, OGA, COL1A1, NAMPT, PRRC2C, AKAP12, MEF2A, RND3, TRA2A, SYNJ2, FOXJ3, JAK1, GPCPD1, APP, ASCC3, KDM6A, FXR1, TPST1, LHFPL2, RLF, CRIM1, KMT2E, RAI1,
PCBP2, ARHGAP24, PACSIN2, NDRG1, PRP4K, MACF1, ERBIN, GNAI3, FAM120A, TENT2, FAM13A, HILPDA, ABI1, CAPN2, MMAB, DCBLD2, RBM39, THSD4, EXOC6B, CTNNB1, TXNIP, ENTPD4, BHLHE40, SMC6, YME1L1,
HIF1A, IRF1, MARCHF7, SPATS2L, SHB, ODF2, TMEM131L, HOOK2, BCAR3, FRMD4A, SETD2, PTPN1, RAB8B, HNRNPC, KIF1B, AP3S1, SNRNP200, PIK3R3, CNBP, USP3, MKRN1, SKP1, TGFB2, HPCAL1, DAPK3,
REV3L, UBR4, TRAF3, MSI2, ATP13A3, CSGALNACT2, ERCC6L2, AFF4, PHACTR2, WTAP, PUM1, TIAL1, WASHC4, SRPK2, KLF7, NCKAP1, CYP51A1, PPP6R3, EPB41L2, LAMP2, NOCT, ATRN, WDR43, SRSF10, SUB1

Decreased expression (100):
MT2A IGFBP3 CXCL8 TMSB10 VIM GAPDH HLA-B TGFBI TRIO HSP90B1 IL6 TIMP3 TMEM158 LGALS1 CALR ASPH ZC3HAV1 COL6A1 EXT1 FTL MT1X STC1 CALU GLIS3 FN1
HLA-C B2M MAP4K4 TENT5A HSPA5 EGFR RPL37A EFNA5 PDIA3 FMNL2 SERPINE2 P4HA2 CD44 LDHA ACTG1 POTEF NALF1 ZMYND8 COL1A2 MORF4L2 RPS6 RPL11 TPT1 PGK1 PTMA
SEC31A LOX HSP90AA1 ESYT2 KANSL1 TIMP1 TNS3 CDH13 PTTG1IP ANLN F3 PKM JMJD1C RPL36 RPL34 HLA-A RPL23 NF1 RPLP2 GBE1 RPL26 RPS3 TM9SF3 SND1 RPLP1
RPS5 ITGA2 RAB1A RABGEF1 VDAC1 RPS19 PDE10A COL5A1 RPS29 SDK1 RPS8 TM4SF1 RPL32 RPS14 RPL19 RPL28 CANX PPIG SLC25A37 MAP1B EEF2 PLOD1 LUC7L2 RPL37 RORA
